Organism: Homo sapiens
Source: Enrichr library Old CMAP
Set type: genes differentially expressed after treatment with a drug or compound
Resource: http://www.broadinstitute.org/cmap/

Up-regulated or higher (100):
FLJ11710, SLC6A6, LINC03124, ZNF235, N4BP1, LY6G6C, RPL10, ATP8A2, KCNAB2, DHX34, SCAND2P, RNFT1, PLIN2, FSCN1, GINS4, PACS1, USP34, ALDH1B1, IGHM, HLCS, AKAP9, ALDH3B2, SCHIP1, RAB6A, AKAP8L,
GNL3L, RHOH, RPL18, ALOX12, LRCH1, ALMS1, SRSF11, KLHL25, HFE, EGR1, CASP2, USP2, CLDN15, EPOR, USP36, DACH1, LRRFIP1, A1CF, TLE1, REM1, MCF2L, SAFB2, PRMT2IP, GYG2, MEFV,
GPRIN2, CDC42EP2, CYP20A1, GSAP, CACNA1H, XRCC2, E2F4, MTA2, LPXN, MTRF1L, GOLGA8A, ZNF442, RCN3, HOXC10, ARIH2, PCDHGB5, MED18, COMT, AHNAK2, C3orf18, MINK1, UTRN, ST3GAL2, PRKAR1B, HHAT,
PRKCE, TMT1A, PSMB2, SLC30A3, CHM, GNE, ITGB5, ATOSB, IDS, PPP5C, NUMA1, MAPRE3, CDK19, TFDP3, GLB1L2, AFG2B, GOLGA4, ZNF652, CLN8, KCNAB1, TCF7L2, HGF, SMARCA4, ALPK1, GTF2A1

Down-regulated or lower (100):
- AAAS (aladin WD repeat nucleoporin)
- ABCA12 (ATP binding cassette subfamily A member 12)
- ABHD4 (abhydrolase domain containing 4, N-acyl phospholipase B)
- ABLIM3 (actin binding LIM protein family member 3)
- ACTL8 (actin like 8)
- ALG12 (ALG12 alpha-1,6-mannosyltransferase)
- APBB3 (amyloid beta precursor protein binding family B member 3)
- ARHGAP5 (Rho GTPase activating protein 5)
- ARHGEF26 (Rho guanine nucleotide exchange factor 26)
- ARL15 (ARF like GTPase 15)
- ATAD5 (ATPase family AAA domain containing 5)
- B4GALNT1 (beta-1,4-N-acetyl-galactosaminyltransferase 1)
- BAG4 (BAG cochaperone 4)
- BCAS1 (brain enriched myelin associated protein 1)
- BGLAP (bone gamma-carboxyglutamate protein)
- BRAF (B-Raf proto-oncogene, serine/threonine kinase)
- BTBD2 (BTB domain containing 2)
- BTF3P12 (basic transcription factor 3 pseudogene 12)
- CAPN15 (calpain 15)
- CCDC121 (coiled-coil domain containing 121)
- CCDC85C (coiled-coil domain containing 85C)
- CEP97 (centrosomal protein 97)
- CHMP7 (charged multivesicular body protein 7)
- CILK1 (ciliogenesis associated kinase 1)
- CLEC16A (C-type lectin domain containing 16A)
- CLK3 (CDC like kinase 3)
- CSTA (cystatin A)
- CWF19L1 (CWF19 like cell cycle control factor 1)
- DEAF1 (DEAF1 transcription factor)
- DOC2A (double C2 domain alpha)
- DSCAM (DS cell adhesion molecule)
- EHD3 (EH domain containing 3)
- FAM169A (family with sequence similarity 169 member A)
- FANCE (FA complementation group E)
- FERRY3 (FERRY endosomal RAB5 effector complex subunit 3)
- GPATCH3 (G-patch domain containing 3)
- GTF2E1 (general transcription factor IIE subunit 1)
- H3C2 (H3 clustered histone 2)
- HLA-J (major histocompatibility complex, class I, J (pseudogene))
- HOXC11 (homeobox C11)
- HSD17B11 (hydroxysteroid 17-beta dehydrogenase 11)
- IPO8 (importin 8)
- KCNN4 (potassium calcium-activated channel subfamily N member 4)
- KDM5C (lysine demethylase 5C)
- KIAA0513 (KIAA0513)
- KYAT1 (kynurenine aminotransferase 1)
- LGALS3BP (galectin 3 binding protein)
- LOC257152
- LRRC20 (leucine rich repeat containing 20)
- LZTS3 (leucine zipper tumor suppressor family member 3)
- MAB21L4 (mab-21 like 4)
- MAD1L1 (mitotic arrest deficient 1 like 1)
- MAP3K20 (mitogen-activated protein kinase kinase kinase 20)
- MAST3 (microtubule associated serine/threonine kinase 3)
- MMP9 (matrix metallopeptidase 9)
- MTG1 (mitochondrial ribosome associated GTPase 1)
- MTNAP1 (mitochondrial nucleoid associated protein 1)
- MUL1 (mitochondrial E3 ubiquitin protein ligase 1)
- NAV2 (neuron navigator 2)
- NRGN (neurogranin)
- NSMF (NMDA receptor synaptonuclear signaling and neuronal migration factor)
- OR7E47P (olfactory receptor family 7 subfamily E member 47 pseudogene)
- PGP (phosphoglycolate phosphatase)
- PKN1 (protein kinase N1)
- PLA2G15 (phospholipase A2 group XV)
- PPIP5K1 (diphosphoinositol pentakisphosphate kinase 1)
- PTPN9 (protein tyrosine phosphatase non-receptor type 9)
- RAD54L (RAD54 like)
- RASAL1 (RAS protein activator like 1)
- RNF170 (ring finger protein 170)
- SEC61A2 (SEC61 translocon subunit alpha 2)
- SECISBP2 (SECIS binding protein 2)
- SERPINF1 (serpin family F member 1)
- SIRT2 (sirtuin 2)
- SIRT6 (sirtuin 6)
- SLC20A2 (solute carrier family 20 member 2)
- SLC22A14 (solute carrier family 22 member 14)
- SLC25A23 (solute carrier family 25 member 23)
- SLC35F5 (solute carrier family 35 member F5)
- SLC46A3 (solute carrier family 46 member 3)
- SPRYD7 (SPRY domain containing 7)
- STARD5 (StAR related lipid transfer domain containing 5)
- TBL1XR1 (TBL1X/Y related 1)
- TCTN2 (tectonic family member 2)
- THBS3 (thrombospondin 3)
- TOM1 (target of myb1 membrane trafficking protein)
- TPT1P8 (TPT1 pseudogene 8)
- TRPC4AP (transient receptor potential cation channel subfamily C member 4 associated protein)
- TSPAN5 (tetraspanin 5)
- TUBA3C (tubulin alpha 3c)
- TUBG2 (tubulin gamma 2)
- XRCC1 (X-ray repair cross complementing 1)
- ZBTB6 (zinc finger and BTB domain containing 6)
- ZKSCAN3 (zinc finger with KRAB and SCAN domains 3)
- ZMAT5 (zinc finger matrin-type 5)
- ZNF205 (zinc finger protein 205)
- ZNF250 (zinc finger protein 250)
- ZNF282 (zinc finger protein 282)
- ZNF778 (zinc finger protein 778)
- ZSCAN26 (zinc finger and SCAN domain containing 26)

Gene list: corbadrine-3450
